Organism: Homo sapiens
Source: Enrichr library L1000 Kinase and GPCR Perturbations
Set type: genes differentially expressed after knockdown, knockout, mutation or overexpression of the named gene
Resource: https://clue.io/

Up-regulated or higher (300):
ACTN2 ADGRB3 ADGRF1 ADRA1D AKAP10 AKAP6 ALX3 AP1B1 AP2S1 AP4E1 APAF1 APIP APOA2 AQP1 ARHGEF2 ARHGEF38 ARID4B ARID5B ASCC1 ASIC3 ASIP ATP2A1 ATP2B3 ATXN8OS BARX2
BLCAP BMP10 BPHL C11orf71 C1QTNF1 C22orf46P CACFD1 CACNG2 CACNG5 CADM3 CAMK1G CAPN3 CASP10 CATSPERB CBARP CBFA2T2 CBLB CBLIF CBY1 CCDC177 CCDC85C CCL27 CDON CENPB CEP290
CHRNA4 CKLF CLCN4 CLEC1B CNTNAP3B COMMD4 COX7A2 CR2 CRBN CRYBA1 CSF1R CSF2RA CSH1 CUL9 CYP2U1 DDB2 DDR1-DT DIAPH2-AS1 DKFZP434C153 DKK2 DLG2 DLGAP2 DLX4 DMPK DOCK5
DOP1A DSTYK EDN1 EFCC1 EFNA2 EIF4A2 ELOA2 ELSPBP1 EPB41L4A EPB41L5 EPHA5 ERCC5 ESR2 FAM149A FAM182B FAM204A FAM90A1 FBXW10B FGF20 FKBP2 FSTL4 FUT9 GABRQ GATA2 GCKR
GCNT4 GGA2 GGTLC2 GKN1 GLRA2 GLRX GP6 GPR107 GPR15 GPR3 GPR75 GRB10 GRIN1 GRIP1 GRTP1 GUCY1A1 GYS2 H2AC8 H4C8 HACL2 HCN4 HDLBP HECW1 HHLA1 HLA-B
HNRNPU HOXA5 IFNA17 IFNW1 IGFBP2 IL15RA IL23A ING4 INSIG1 INSL3 ISG20 ITGB2 KCNB2 KCNK2 KCNV2 KLHL24 KLRA1P KRT35 KRTAP2-4 LARP7 LGALS8 LIMCH1 LINC01587 LIPA LMTK1
LOC100130331 LOC100130741 LOC729164 LOC92249 LPIN1 LRIT1 LSP1 MAGEC3 MAMLD1 MAP2K5 MAP3K13 MAPKAPK5-AS1 MBL1P MEAK7 MFSD11 MIP MIR622 MLLT10 MMP27 MRTFA MS4A5 MT2A MTMR10 MYH1 MYL9
MYOM2 MZT2B N4BP2L1 NCK1 NFYA NIPAL3 NIT2 NOD1 NOVA2 NR1H2 NTRK3 NYX OCLN OLFM1 OPCML OR10H2 OR3A2 OR7E19P ORC6 OTUB1 P2RX2 P4HB PACS2 PAK5 PAM16
PAX5 PCDHA3 PDCD6 PDK2 PGRMC2 PIBF1 PIN4 PKD1L1-AS1 PKD2L2 PLA2R1 PLLP POM121L2 PPBPP2 PPIL2 PPP1R10 PPWD1 PRKY PSCA PSG3 PTPN1 PXDC1 PYGL RAB31 RAD52 RASGRF1
RASSF8 REPS1 RIMS1 RNF185 RNPS1 RP2 RPL10L RRAS SEMA7A SIGLEC6 SLC22A13 SLC24A2 SLC25A10 SLC25A16 SLC2A4 SLC30A4 SLC35H1 SLTM SMAD5-AS1 SMIM14 SNORA21 SNX1 SOCS1 SOCS7 SOX4
SP3P ST7L SYF2 TAAR2 TAS2R14 TAS2R4 TBX1 TCF20 TCF4 TFPI THYN1 TMEM156 TMSB10 TP53I11 TRADD TRAPPC11 TRMO TRPC4 TTLL5 UBR2 ULK2 UNC45A USP3 UTF1 VAMP3
VEGFB VIP VNN1 VPS13D VPS53 VRK3 WSCD2 ZC2HC1C ZMYND8 ZNF221 ZNF23 ZNF254 ZNF287 ZNF480 ZNF518A ZNF528 ZNF611 ZNF695 ZNF701 ZNF711 ZNF749 ZNF76 ZNF835 ZPR1P1 ZXDB

Down-regulated or lower (300):
BOP1, KLHL2, KRAS, TBX4, SDHB, HNF1B, FOXM1, KCNA4, NPEPL1, RBM4, CCDC30, HYAL4, LOC79999, KIF2A, WNT8B, CSK, MAP3K12, GABARAP, EFCAB6, STX4, WWP2, CTDSPL, RDH8, NAA15, DNAJC11,
PHF7, SIK2, PAX3, PPIA, PNMA8A, PRKACG, RPS19, UQCRC1, R3HDM1, STK25, MADCAM1, NIN, COLGALT1, FAM186A, CRYBB3, SPSB3, WDR25, GPR153, ZNF771, WDR77, SMIM2, SCN3B, TNS4, CEP83, RUVBL2,
COG5, CENPI, SCLY, FOXD2, OSM, ZMYM2, YAF2, NUP205, GRN, IL1RAPL1, EEF1G, RPS10, HMG20B, TACO1, MST1L, SNRPD3, NDUFB1, MAGT1, CEACAM4, IGHG1, IL3, IL13, DDX18, IRF2BP1, NOS3,
CDH20, ZNF385D, BIRC5, LORICRIN, NCOR1, QPCTL, ZNF426, LRFN4, DCUN1D4, FKRP, MRPL20, ORC5, MED6, TRPC7, RPL27, PUS7, SYNGR1, GSN-AS1, CTLA4, CCDC33, GPR45, SLC30A1, GLB1L, COG2, ANAPC1,
KPNA1, BMPR1B, ITGB3, FASTKD2, H2BC14, IPO5, PLK4, SLC36A1, SYMPK, TIMELESS, CHRNE, ACTL7A, CHRNB3, ZNF451, SMYD5, TNFSF9, PDLIM2, AURKA, ZMPSTE24, KDM4B, IFNB1, ELAC2, CGRRF1, C2CD5, IFNA6,
LYN, GRK1, HEATR1, PSMB2, CMTM6, ARHGAP11A, STAG1, MATN4, RALBP1, BUB1, IKZF3, PDCD2, FAM224A, LCN1, GEMIN4, RXRB, MRPS16, YIF1B, FNDC8, FOXL1, NUP85, RPL18, RHOT1, ADAM20, RCC1,
CFAP70, ZNF443, GDNF, IPO4, SP2, EXOG, IL36A, ERI3, BRCA1, SLC30A5, SAA3P, ZBP1, MTERF3, H4C13, CNBP, QKI, TRBV10-2, CCDC86, RUFY1, MRPS18C, RPS3A, ODF1, MTNR1B, OR2F1, SRM,
CDK5RAP3, DSCC1, CDK4, RPS3, HOXB3, HTR1A, DPF2, TEX264, MAPK3, KPNB1, KRT37, TMEM212, TPT1, WDR59, CIITA, PTGER1, ACHE, CHN1, RPS6, QSER1, RPS20, PMEL, ZBTB32, MYL3, TNNC1,
TLE1, NEK2, LOC100506571, PBX2, ATP13A2, DHRS7, FLJ11710, RPL7A, KDSR, ASNSD1, MSL3, CAD, SUPT5H, CCT6A, PPA2, PUF60, NPHS1, CFAP410, PNLIPRP2, FKBP6, ZNF207, OXA1L, APBB3, XPO1, TBX10,
RPLP0, COPB2, CRYGC, SEC22A, NRF1, RPS13, MRC2, FIRRM, KIF2C, PPFIA3, NCAPH, KCNC2, FAM66D, LOC100294145, ICMT, PCDHB1, AKIRIN2-AS1, ENOPH1, GYPE, NOC2L, MSH3, UBE4B, CSF2, SLC6A13, PIGR,
CDC25C, RHO, PHTF2, GFRA3, RPL9, LINC01711, GIPR, ANKMY1, ZSCAN5A, FURIN, CYLC1, PARP1, TULP1, RPL3L, CCNB1, PPP2R5A, RPL30, SLC66A1, SUMO3, MRPL19, RPL13A, GPR135, KCMF1, RRP1B, TMCO1,
GART, ZCCHC4, RPL37, TUBA3C, NCLN, DFFB, SNTB2, FBP2, NXT1, BCCIP, DNAI7, NUP62, EEF1A1, RUVBL1, PIN1, ABI2, RPL32, RPL21, FER, CCNA2, UBC, MTOR, MLEC, RPS12, POLR1E

Gene list: YES1 knockdown 96h PC3
